# AA-56-DV95_1uM

Organism: Homo sapiens
Source: Harmonizome dataset NIBR DRUG-seq U2OS MoA Box Gene Expression Profiles
Set type: drug perturbation
Association: gene-drug perturbation associations by differential expression of gene following drug perturbation
Measurement: gene expression by RNA-seq

Dose=1uM (Novartis)

Increased expression (8):
RPL41, GAPDH, RHOG, RPS9, PHPT1, RPS29, MT1E, LSM7

Decreased expression (1):
- CLPTM1L (CLPTM1 like)
